Balsalazide (sodium hydrate)_A549
Homo sapiens, Harmonizome dataset Tahoe Therapeutics Tahoe 100M Perturbation Atlas

Balsalazide (sodium hydrate) perturbation in A549 cell line (Tahoe Therapeutics)

Set type: drug perturbation
Association: gene-drug perturbation associations by differential expression of gene following drug perturbation
Measurement: gene expression by RNA-seq

Increased expression (100):
- SMAD3 (SMAD family member 3)
- AKAP12 (A-kinase anchoring protein 12)
- SPTBN1 (spectrin beta, non-erythrocytic 1)
- BHLHE40 (basic helix-loop-helix family member e40)
- AHNAK (AHNAK nucleoprotein)
- PLOD2 (procollagen-lysine,2-oxoglutarate 5-dioxygenase 2)
- PDE10A (phosphodiesterase 10A)
- FLNB (filamin B)
- MYH9 (myosin heavy chain 9)
- GPRC5A (G protein-coupled receptor class C group 5 member A)
- KLF7 (KLF transcription factor 7)
- ERRFI1 (ERBB receptor feedback inhibitor 1)
- FMNL2 (formin like 2)
- SHB (SH2 domain containing adaptor protein B)
- SOD2 (superoxide dismutase 2)
- EEF2 (eukaryotic translation elongation factor 2)
- DGKD (diacylglycerol kinase delta)
- TNIP1 (TNFAIP3 interacting protein 1)
- CRIM1 (cysteine rich transmembrane BMP regulator 1)
- MDM2 (MDM2 proto-oncogene)
- SPAG9 (sperm associated antigen 9)
- PLEC (plectin)
- NAV2 (neuron navigator 2)
- TNFRSF10B (TNF receptor superfamily member 10b)
- ELL2 (elongation factor for RNA polymerase II 2)
- RPL4 (ribosomal protein L4)
- EEF1A1 (eukaryotic translation elongation factor 1 alpha 1)
- DYNC1H1 (dynein cytoplasmic 1 heavy chain 1)
- CA12 (carbonic anhydrase 12)
- OGA (O-GlcNAcase)
- KDM3A (lysine demethylase 3A)
- UBR5 (ubiquitin protein ligase E3 component n-recognin 5)
- ARHGAP26 (Rho GTPase activating protein 26)
- TRIO (trio Rho guanine nucleotide exchange factor)
- CEMIP (cell migration inducing hyaluronidase 1)
- HELZ (helicase with zinc finger)
- TNS1 (tensin 1)
- TCIM (transcriptional and immune response regulator)
- ITGA2 (integrin subunit alpha 2)
- GRB10 (growth factor receptor bound protein 10)
- FAM13A (family with sequence similarity 13 member A)
- ANKRD11 (ankyrin repeat domain 11)
- APP (amyloid beta precursor protein)
- FNDC3B (fibronectin type III domain containing 3B)
- CYP24A1 (cytochrome P450 family 24 subfamily A member 1)
- NPM1 (nucleophosmin 1)
- BACE2 (beta-secretase 2)
- C1D (C1D nuclear receptor corepressor)
- SEPTIN9 (septin 9)
- SEMA4B (semaphorin 4B)
- UBA2 (ubiquitin like modifier activating enzyme 2)
- PRAG1 (PEAK1 related, kinase-activating pseudokinase 1)
- EIF4G2 (eukaryotic translation initiation factor 4 gamma 2)
- NRIP1 (nuclear receptor interacting protein 1)
- PFKFB3 (6-phosphofructo-2-kinase/fructose-2,6-biphosphatase 3)
- CORO1C (coronin 1C)
- USP3 (ubiquitin specific peptidase 3)
- ERO1A (endoplasmic reticulum oxidoreductase 1 alpha)
- KDM7A (lysine demethylase 7A)
- NEDD4 (NEDD4 E3 ubiquitin protein ligase)
- UBE2O (ubiquitin conjugating enzyme E2 O)
- PALM2AKAP2 (PALM2 and AKAP2 fusion)
- FGD6 (FYVE, RhoGEF and PH domain containing 6)
- TGM2 (transglutaminase 2)
- PFKP (phosphofructokinase, platelet)
- HSPA8 (heat shock protein family A (Hsp70) member 8)
- IGF1R (insulin like growth factor 1 receptor)
- PICALM (phosphatidylinositol binding clathrin assembly protein)
- PDZD8 (PDZ domain containing 8)
- ABTB2 (ankyrin repeat and BTB domain containing 2)
- TRPM7 (transient receptor potential cation channel subfamily M member 7)
- MYO10 (myosin X)
- PRKCE (protein kinase C epsilon)
- YEATS2 (YEATS domain containing 2)
- KMT2C (lysine methyltransferase 2C)
- LOXL2 (lysyl oxidase like 2)
- ITGB1 (integrin subunit beta 1)
- SMYD3 (SET and MYND domain containing 3)
- AHNAK2 (AHNAK nucleoprotein 2)
- BMAL2 (basic helix-loop-helix ARNT like 2)
- ANO6 (anoctamin 6)
- AFF1 (ALF transcription elongation factor 1)
- ESYT2 (extended synaptotagmin 2)
- PTPRJ (protein tyrosine phosphatase receptor type J)
- USP9X (ubiquitin specific peptidase 9 X-linked)
- ANXA2 (annexin A2)
- AKT3 (AKT serine/threonine kinase 3)
- HIP1 (huntingtin interacting protein 1)
- TBC1D22A (TBC1 domain family member 22A)
- DCBLD2 (discoidin, CUB and LCCL domain containing 2)
- NGLY1 (N-glycanase 1)
- EIF4B (eukaryotic translation initiation factor 4B)
- PPFIBP1 (PPFIB scaffold protein 1)
- IRAK2 (interleukin 1 receptor associated kinase 2)
- ADAR (adenosine deaminase RNA specific)
- PUM2 (pumilio RNA binding family member 2)
- B4GALT5 (beta-1,4-galactosyltransferase 5)
- BNIP3L (BCL2 interacting protein 3 like)
- FA2H (fatty acid 2-hydroxylase)
- PRPF8 (pre-mRNA processing factor 8)

Decreased expression (100):
TMSB10, VIM, MT2A, IGFBP4, GAPDH, MT1X, KRT81, AKR1C2, RPS19, ALCAM, ZFP36L1, PFN1, S100A6, ASPH, TPT1, ACTG1, MYADM, HSP90AA1, CD55, RPS6, EHBP1, HMGA1, NUCKS1, ZBTB20, TFPI,
BASP1, PAPPA, IFI6, EIF1, LMNA, LRRFIP1, DOCK5, MAP1B, RPL23, NDRG1, RPLP1, ATP2B1, CCDC88A, RPS24, FTL, IGFBP1, MARCKS, ATRX, EGR1, UACA, S100A10, ASTN2, B2M, HMGA2, TOP2A,
SLC38A2, BPTF, PRKCA, ZSWIM6, PTMA, KYNU, RPL18, RPL12, PERP, RPL26, PNRC1, TPI1, RPLP2, RPL9, H3-3B, RPL32, ERN1, SRGAP1, KPNB1, CALM2, ALDH1A1, EIF2AK2, PHLDB2, SLC35F3, RPS21,
ARL4C, RPL37A, RPS8, BTG1, CALM1, RPL36A, NRG1, UBE2E2, CBX3, HLA-B, AUTS2, RPS14, ZFHX3, CAPNS1, SLC25A51, S100A11, EIF4A1, NRP1, RPS16, RPL35A, FBXO11, EPS8, RPL35, RPL19, MGST1
